Gene set: KCND2
Species: Homo sapiens
Database: Harmonizome dataset LINCS L1000 CMAP CRISPR Knockout Consensus Signatures
Description: potassium channel, voltage gated Shal related subfamily D, member 2. Voltage-gated potassium (Kv) channels represent the most complex class of voltage-gated ion channels from both functional and structural standpoints. Their diverse functions include regulating neurotransmitter release, heart rate, insulin secretion, neuronal excitability, epithelial electrolyte transport, smooth muscle contraction, and cell volume. Four sequence-related potassium channel genes - shaker, shaw, shab, and shal - have been identified in Drosophila, and each has been shown to have human homolog(s). This gene encodes a member of the potassium channel, voltage-gated, shal-related subfamily, members of which form voltage-activated A-type potassium ion channels and are prominent in the repolarization phase of the action potential. This member mediates a rapidly inactivating, A-type outward potassium current which is not under the control of the N terminus as it is in Shaker channels. [provided by RefSeq, Jul 2008] (NCBI Entrez Gene Database, 3751)
Link: https://ncbi.nlm.nih.gov/gene/3751
Set type: gene perturbation
Association: gene-gene associations by differential expression of gene A following perturbation of gene B
Measurement: gene expression by L1000 assay

Increased expression (250):
TNNC1, BST2, DAPK1, GSTP1, KLHL41, BAG2, SELENOP, CKM, NKX2-1, MYBPC1, NBPF10, SIRT3, LAPTM4B, NPY, NDUFS8, SNAP25, SCG5, ACTA1, SFTPB, PNMA2, ZNF281, ENC1, KMT5B, TNNI1, TNNC2,
IFI44L, TPM3, ANXA5, SNAPC1, ADGRL2, LRIG1, GPX7, MYL1, IKZF1, MYL6B, KLK11, CLEC2B, AHCYL1, RGS4, MYL11, IFIT1, MYBPC2, CSRP3, EREG, GOLGA8A, MSRB2, GADD45B, TMEM185B, CFI, SPATA20,
GNAS, MX2, TTN, DLK1, BRD2, ENO3, IER5, GBP2, XAF1, STUB1, ATP2A2, UCP2, ISG15, DKK1, IFIT3, HSPA1A, IL13RA2, NCOR2, ALOX5AP, SPIN1, LAMC2, MED1, HOMER1, TUBA4A, KRAS,
HIPK3, SMPX, JMJD6, GALNT10, MYOZ2, BDH2, PAK1, IGHMBP2, ATP5F1D, MYL2, GAB2, PEG3, CADM1, CDA, MAGED1, MSANTD2, CLIC5, XIC, DIRAS3, DYNLL1, CCDC86, LGALS3BP, CA3, TENM3, RYR1,
CAND2, OXA1L, AOC1, TWIST1, MFHAS1, GASK1B, CHRNA1, FAM120A, PIEZO2, PHYH, USP32P2, LRRC17, MYOT, RUNX1, TOB2, PDGFC, PLD3, SLC7A1, ZEB2, CHEK1, PMEPA1, BRD4, ENO2, SPRR2B, TNS3,
KLK10, TNNI2, MLLT3, VAPA, HNRNPDL, KLF10, INPPL1, ABCB6, MEF2C, WSB1, TSC22D2, FAM30A, PAM, OLFML2B, CAPN3, CGRRF1, ATP8A1, ASRGL1, KDM2A, COL5A1, CX3CR1, GLS, OAS1, MSX1, PYGM,
SPINK1, MYRF, PLAG1, OAS2, IFI44, DNAJA1, DGLUCY, IFRD2, SEMA4D, AIM2, F13A1, ME3, IPCEF1, RAPGEF2, EGR1, PDLIM5, CSNK1A1, REC8, TANK, SGCB, ACTB, KPNB1, FBXL12, RIT1, ITM2A,
MX1, YIPF5, CREB1, KRT16, GOLGA8H, DKK2, LAMP5, ALG8, NNT, RELB, DIO2, CCNA2, MYH2, PLK2, ESR1, SNTB1, EXOC5, RRAGD, POLR2L, NXF1, NFKBIA, RASA4, TSPAN3, AK1, HNMT,
CPVL, KLF7, TNFRSF10B, RTN2, ATP2A1, SACS, CCNG1, NECTIN3, NAP1L3, ERAP2, CTBP1, CCDC92, SLN, MEN1, TNNT1, DDR2, ALDH3B1, RIC8A, NDUFC1, APOBEC2, USP6NL, HTR2B, CHD7, DUSP7, TSPAN8,
NR1D2, IL6R, SYNJ2, DYNC1LI2, AP1S2, AFF1, IPO5, AFG3L2, LAMB3, PTPN2, ZBTB43, NEAT1, ACTN2, IRF1, CALCA, KIF5B, SERPINB2, JMJD1C, RNASE1, MCTP1, PDE4DIP, FOXO4, CHST2, MICALL1, KLF2

Decreased expression (250):
JCHAIN, CSTA, KRT19, LTF, EIF5A, DHDDS, GRB7, ARNT2, ADH1B, PRKACB, LXN, STK10, S100A8, SLC6A8, ADIRF, CXCL12, PERP, CA2, CLU, SRGN, CPA3, FABP4, AQP9, LYZ, GPNMB,
ALDH5A1, GREM1, TFRC, CCL5, SORBS1, SERPINE2, AZGP1, SERPINA3, CDH1, MSMB, FASN, PRKAR2B, CD36, PPP1R3C, GNPTAB, RRM2, S100P, VAMP8, FKBP4, HCRT, PID1, PCK1, MUC2, CEMIP, HBD,
ADAMDEC1, TSPAN13, RARRES1, DEFA4, MMP9, EFEMP1, MAOA, HSD11B2, CD40, CHRDL1, CA4, KRT15, CYP1B1, AHSP, HBB, BLNK, CD9, FGFR2, CETN2, TBC1D9, TACSTD2, SPOCK1, MYCL, CAMK2N1, TMEM158,
H1-2, ORC1, TBXA2R, CDK14, PLA2G4A, PRF1, MPO, XPNPEP1, NFE2L2, POLR2D, CXADR, RARRES2, RTN1, MMP12, ABHD10, CRISP3, INSM1, LMOD1, VCAM1, SERPINF1, PLEK, STK39, DIPK1A, LUM, TFR2,
CNN1, CSF2RB, HHEX, TRMT2B, KLRB1, IRF6, WFDC1, UGP2, TMSB15A, BAMBI, TSPAN1, CLEC10A, COBLL1, F3, GZMK, MMP7, RFNG, MAP7, DEPP1, ADD3, MYBL1, PLA2G2A, KANK1, CPS1, CEBPA,
PDCD4, NQO2, NR2F1, SPINK4, OCRL, CIAO3, DCXR, TMT1A, ALAS2, DHRS3, PLEKHF2, FXYD3, LTB, HSD11B1, GAL, SPINT2, CTSK, SLC5A6, CSRP2, APMAP, HLA-DQA1, PF4, LPAR6, WWOX, HK2,
TSC22D1, PRPS1, GNG12, SRPX, PTK2, SERINC5, H2AC6, GPX1, STX7, CCNE2, FOXC1, FGF13, ANPEP, SELENBP1, MT1G, PLA2G7, ROBO1, ELOVL6, SEMA5A, BCAP31, ITIH3, ITM2C, ACKR1, MREG, CLC,
PYGB, PCNA, CTBP2, MT1F, NDRG2, MSMO1, FST, ADIPOQ, FAM171A1, EPCAM, SERPING1, SLC4A1, BIRC3, CMPK1, HMGN4, ADGRG6, C1orf115, EPB41L4B, SPARCL1, NANS, TFF1, AK4, NPY1R, CXCL9, CEP68,
MOCOS, DCN, PITPNC1, PLIN1, NMU, CD52, CHST15, FABP6, ELF5, P3H2, PTGES, ADM, AKAP12, EHF, SSX2IP, ERI2, CFD, FAM114A1, GSDMB, ASB13, ZNF395, MT1X, ASNS, SLC22A4, CHI3L1,
GINS1, MS4A12, NSDHL, AOC3, COBL, TGM2, SOD2, PLPP3, CCL19, TCL1A, CEP57, CAV1, C2CD2, RNF5, QPCT, ACTG2, S100A9, PRR15L, ANG, AVPI1, PBX1, FBLN1, CYB5A, DAXX, ST6GAL1
